Organism: Homo sapiens
Source: Enrichr library LINCS L1000 Chem Pert
Set type: genes differentially expressed after treatment with a drug or compound
Resource: https://clue.io/

Up-regulated or higher (47):
- ALDH3A2 (aldehyde dehydrogenase 3 family member A2)
- APOE (apolipoprotein E)
- ASRGL1 (asparaginase and isoaspartyl peptidase 1)
- ATG4B (autophagy related 4B cysteine peptidase)
- BEX4 (brain expressed X-linked 4)
- BSPRY (B-box and SPRY domain containing)
- C2CD5 (C2 calcium dependent domain containing 5)
- CCHCR1 (coiled-coil alpha-helical rod protein 1)
- CD80 (CD80 molecule)
- CDK10 (cyclin dependent kinase 10)
- CENPC (centromere protein C)
- CGREF1 (cell growth regulator with EF-hand domain 1)
- CH25H (cholesterol 25-hydroxylase)
- CREBBP (CREB binding lysine acetyltransferase)
- DDR2 (discoidin domain receptor tyrosine kinase 2)
- DICER1 (dicer 1, ribonuclease III)
- DPY19L2P2 (DPY19L2 pseudogene 2)
- DVL1 (dishevelled segment polarity protein 1)
- EIF1AX (eukaryotic translation initiation factor 1A X-linked)
- EML3 (EMAP like 3)
- EPOR (erythropoietin receptor)
- EXO5 (exonuclease 5)
- GGCX (gamma-glutamyl carboxylase)
- HFE (homeostatic iron regulator)
- HSP90B1 (heat shock protein 90 beta family member 1)
- HSPH1 (heat shock protein family H (Hsp110) member 1)
- KRT6B (keratin 6B)
- MELK (maternal embryonic leucine zipper kinase)
- MOG (myelin oligodendrocyte glycoprotein)
- NPEPL1 (aminopeptidase like 1)
- NREP (neuronal regeneration related protein)
- P2RY13 (purinergic receptor P2Y13)
- PHGDH (phosphoglycerate dehydrogenase)
- PKLR (pyruvate kinase L/R)
- POLG2 (DNA polymerase gamma 2, accessory subunit)
- QTGAL (queuosine-tRNA galactosyltransferase)
- RBM15B (RNA binding motif protein 15B)
- RITA1 (RBPJ interacting and tubulin associated 1)
- RPA1 (replication protein A1)
- RPL39L (ribosomal protein L39 like)
- RREB1 (ras responsive element binding protein 1)
- RRP8 (ribosomal RNA processing 8)
- STIMATE (STIM activating enhancer)
- TAF7L (TATA-box binding protein associated factor 7 like)
- UBE3B (ubiquitin protein ligase E3B)
- ZNF329 (zinc finger protein 329)
- ZNF586 (zinc finger protein 586)

Down-regulated or lower (23):
- SCARB1 (scavenger receptor class B member 1)
- TNS2 (tensin 2)
- ADRA1A (adrenoceptor alpha 1A)
- ABCA5 (ATP binding cassette subfamily A member 5)
- EED (embryonic ectoderm development)
- FOXG1 (forkhead box G1)
- ADAM17 (ADAM metallopeptidase domain 17)
- HOXA11 (homeobox A11)
- DKC1 (dyskerin pseudouridine synthase 1)
- CUL9 (cullin 9)
- ARID4A (AT-rich interaction domain 4A)
- GUF1 (GTP binding elongation factor GUF1)
- AHNAK (AHNAK nucleoprotein)
- IL16 (interleukin 16)
- ATXN7L1 (ataxin 7 like 1)
- PRPF4 (pre-mRNA splicing tri-snRNP complex factor PRPF4)
- NUDT21 (nudix hydrolase 21)
- ZNF451 (zinc finger protein 451)
- ABCA6 (ATP binding cassette subfamily A member 6)
- CAPG (capping actin protein, gelsolin like)
- LOC100507009
- RGS9 (regulator of G protein signaling 9)
- ENDOU (endonuclease, poly(U) specific)

Gene list: CPC014 VCAP 6H-m9948-10.0
